Organism: Mus musculus
Source: Enrichr library RNAseq Automatic GEO Signatures Mouse
Set type: genes differentially expressed between conditions of a GEO RNA-seq study

Up-regulated or higher (250):
6430548M08Rik, 9130008F23Rik, Aagab, Ablim1, Acp1, Actr3, Adam8, Adm, Afmid, Aif1l, Akap12, Alg12, Anxa1, Apol9a, Apol9b, Arhgef3, Arid3a, Atp1b1, Atp6v0b, Atp8a1, Bsg, Ca12, Camkk1, Ccn1, Ccn4,
Cdcp1, Cdh1, Cdk3, Cers6, Cgn, Chid1, Cisd1, Cldn4, Clptm1l, Cmtr1, Col4a1, Col4a5, Commd6, Coq2, Coq9, Cox18, Crb3, Crim1, Csf1, Csrp1, Ctsz, Cxcl16, Cyrib, Dennd2d, Dlgap1,
Dnajb2, Drap1, Dtd1, Dus2, Dusp14, Egfl7, Eif6, Elp6, Endod1, Epb41l4b, Epcam, Erbb3, Esr1, Ext1, F3, Faf1, Fam167a, Fam3c, Fez2, Fgd3, Flnb, Frmd6, Fstl3, Gadd45b, Gadd45g,
Rgs16, Ggact, Gls2, Gpa33, Gpat3, Grep1, Gsn, Gsto2, H2-D1, H2-K1, H2-M3, H2-Q5, H2-Q6, H2-Q7, H2-T22, Hacd1, Hexa, Higd1a, Hsd17b7, Hsd17b8, Hspa5, Htr5b, Hyou1, Icam1, Il15ra,
Il23a, Il24, Inip, Irf5, Isoc1, Itgb1bp1, Itgb7, Kank3, Kcnk1, Kctd9, Klf10, Krt19, Krt7, Lama3, Lamb3, Lamc2, Lamc3, Lgmn, Lims2, Lrrc59, M6pr, Mal, Manf, Mcam, Mettl1,
Mettl13, Pfn2, Mpv17l, Mpzl3, Mrpl1, Msln, Nbdy, Ncoa4, Nek6, Nfkbia, Nme6, Nmnat3, Nuak2, Oas1a, Oas1g, Ormdl1, Ormdl3, Ostc, Padi1, Pard6b, Pcdh1, Pctp, Pdlim5, Perp, Pfkfb3,
Pgpep1, Pgs1, Phlda2, Pithd1, Pkp2, Pla1a, Pla2g12a, Plau, Pnpo, Ppbp, Ppm1j, Prickle1, Prkci, Prpsap1, Prss12, Psmb3, Psmb8, Psmb9, Psmd8, Ptges, Ptpru, Pttg1ip, Rab11fip1, Rab32, Rdh10,
Relt, Rem2, Rfk, Rhbdl2, Rhou, Rhpn2, Rigi, Riok3, Rnf11, Rnf128, Rpn1, S100a7a, Samd12, Saysd1, Scn5a, Sdf2l1, Sec11c, Sema7a, Serp1, Shpk, Sil1, Slc25a25, Slc25a48, Slc31a2, Slc33a1,
Slc35b1, Slc35g1, Slc39a10, Slc39a11, Slc39a7, Slc46a1, Lat2, Snai3, Spata13, Srf, Srprb, St14, St3gal1, Stx11, Suox, Syngr1, Syt8, Tap1, Tap2, Tbc1d4, Tent5b, Tgfbr2, Tgm2, Thbs1, Timm13,
Timm22, Tinagl1, Tmem140, Tmem179, Tmem18, Tmem198b, Tmem40, Tmt1b, Tnfrsf19, Tor3a, Tpm1, Tpm4, Trit1, Ttc7b, Ttll11, Txnl4a, Txnrd2, Uchl3, Vcpkmt, Vps45, Wnt9a, Xbp1, Ykt6, Zc3h8, Zswim7

Down-regulated or lower (250):
Abcb6, Abl1, Acap1, Acat1, Ace, Adamtsl3, Adarb1, Afap1l2, Akirin1, Aldh16a1, Anapc4, Antxr1, Ap4m1, Areg, Arhgap32, Arhgef40, Arl13b, Armc10, Arrdc3, Atp5f1a, Atp9a, Aurkb, BC025446, Bckdha, Bckdk,
Blvrb, Bub1b, Camk1, Casp12, Cbx6, Ccdc157, Ccnb1, Ccnb2, Ccndbp1, Ccng2, Cd109, Cd151, Cd300lb, Cd38, Cdc25b, Cdca2, Cep55, Chaf1b, Chd4, Chtf18, Cnppd1, Col6a1, Cp, Crebrf, Ctsl,
Cul7, Cyp1b1, Dbn1, Dclk2, Ddit4, Dhx40, Dicer1, Dmpk, Dok2, Dsn1, Dusp4, Eef1a1, Eif3e, Eml1, Epb41l4a, F2r, Fbln2, Fbxo5, Fcgrt, Fes, Fmo1, Ftl1, Galnt15, GM10040, Gm15459,
Gm28438, Gm45234, GM9864, Gper1, Gprin1, Gsdmd, H1f3, H1f5, H2ac25, H2bc12, H2bc13, H2bc14, H2bc15, H2bc18, H2bc6, H2bc9, H3c1, H3c10, H3c11, H3c13, H3c3, H3c4, H3c7, H3c8, H4c14,
Hdac5, Heca, Heg1, Hjurp, Hmgn2, Hnrnpa2b1, Hoxa5, Hp1bp3, Hspa8, Hyls1, Ica1, Igbp1, Il17ra, Inpp5e, Ints4, Itga8, Itsn1, Kif20a, Kif21b, Kif22, Kif23, Kif4, Klf13, Klhl24, Knstrn,
Lbh, Lhfpl2, Lrrc49, Maff, Maged1, Map1a, Mapk7, Mat2a, Matn2, Mcm7, Med21, Mex3c, Mgat3, Miip, Mindy4, Mmp13, Mmp3, Msto1, Mt2, Mtcl1, Mtmr10, Mxd4, Nab2, Nars1, Ndrg1,
Nedd4, Neurl3, Nfkbiz, Noct, Nqo1, Nsmf, Nusap1, Odf2, Ogt, P2rx7, Pck2, Pcnt, Pdcd4, Pdgfa, Pdpr, Piezo2, Pik3cd, Pimreg, Pla2g7, Plekhm3, Plscr4, Polr1c, Ppa2, Ppp1cb, Ppp1r26,
Ppp4r1, Prkd3, Prune2, Ptov1, Ptpn13, Qrich1, Rab3gap1, Racgap1, Rerg, Rgs10, Rgs12, Rorc, Rpl37a, Rpl6, Rps4x, Rps6ka5, Rspry1, Rsrp1, S100a4, Scara3, Scara5, Sele, Sema6d, Sfpq, Sgip1,
Sgo1, Shmt2, Sipa1l2, Slc14a1, Slc22a23, Slc25a30, Slc38a6, Slc41a2, Slc7a11, Smim14, Smox, Sned1, Spaca6, Spn, Spry1, Srrt, Stard9, Stat6, Stmn1, Tab2, Tacc3, Tbc1d19, Tcim, Tead2, Tfdp2,
Tmco4, Tnc, Tnxb, Tpx2, Trib2, Trib3, Trim37, Tsc22d1, Tslp, Tspan11, Tubb4b, Tubb5, Ubald2, Ube2q2, Usp1, Vash2, Vim, Vps35l, Wdr31, Wdr45, Wdr90, Yeats4, Ypel1, Zbtb44, Zfp90

Gene set: Kinome-Wide High-Content Sirna Mek5-Erk5 GSE100403 2
Study: GSE100403
